THROMBIN
Mus musculus, PTMsigDB

Category: sites that change under a treatment, curated by PhosphoSitePlus

Proteins with sites that go up (3):
- Mapk1 (mitogen-activated protein kinase 1): T183 up; Y185 up; PMID 12370392, 16052527
- Mapk14 (mitogen-activated protein kinase 14): T180 up; Y182 up; PMID 12370392, 16052527, 18485089
- Mapk3 (mitogen-activated protein kinase 3): T203 up; Y205 up; PMID 12370392, 16052527
